Dipyrocetyl
Homo sapiens, Enrichr library LINCS L1000 Chem Pert Consensus Sigs

Set type: genes differentially expressed after treatment with a drug or compound
Resource: https://maayanlab.cloud/sigcom-lincs/#/Download

Up-regulated or higher (244):
CYP2J2, ACOT9, PRDX2, CD300A, GAMT, IFITM3, DIXDC1, ADIRF, UGP2, ZMAT3, EML1, PRMT1, FBN2, SLC14A1, DLX2, IFIT3, MYL9, TNNI2, NPR3, RFC2, SLC37A4, SYDE1, TPM2, PLSCR3, TIMCC,
TXNL4A, LMNB2, EXO1, SLC26A2, GLRX3, PFAS, ALDH3A2, LGALS3BP, GALE, CRABP2, PDLIM1, IFI27, DKK3, MME, COL4A2, RABEPK, NEFH, NDUFA7, TM7SF3, GPRC5A, EIF2S3, TGM2, FABP5, JPT1, NDUFB6,
PLBD1, LST1, SLC6A14, HMOX2, GTF3A, PLN, GGH, MRPL28, CAPN6, COPE, DTYMK, PACSIN3, FOXF1, MRPL57, POLR2I, REG1A, DNAAF5, KCNQ2, ALDH1A3, CDC42EP1, POLR2J2, EPHA3, NHP2, FSTL1, CNP,
LPL, ITGA6, PNO1, SPOCK1, CCDC85B, ID3, MRTO4, TAX1BP3, CTSS, NDUFA8, CARHSP1, CD1B, B9D1, CYC1, POSTN, NEK3, NME4, TRIM14, NT5DC2, MSLN, OAS1, ALG5, CAVIN1, PAM16, DDA1,
BSG, MRPS11, IFI6, GMDS, LDHB, MICALL1, SLC25A6, SATB2, PPDPF, CIB2, CDK2AP1, MSMB, DECR2, MEIS2, PUDP, IDH2, PLEKHJ1, MRPL42, MX1, EEF1D, WDR1, LGALS1, GADD45GIP1, FZD2, PON2,
BOP1, NDUFA3, C1QTNF3, GUK1, MAPKAPK3, LIMK2, TIGAR, CAVIN3, RAD51C, MRPL23, FKBP8, SFN, CYBA, PDLIM2, GPX1, CHMP6, SDC1, VAMP5, PLGRKT, SLC19A1, NREP, LMO2, PLK2, FKBP1B, NDUFS7,
NDUFA9, COTL1, ANPEP, MFAP2, ZWILCH, TIMM13, TMEM158, CADM1, FRZB, ITGAE, ALDH1B1, PCP4, CENPX, SIGMAR1, ZNF423, FHL1, FXYD3, ID1, FXN, SEMA3F, SLC47A1, IFRD2, DKK4, ABHD11, ZBED1,
AKR1B1, WWTR1, PRF1, IFIT1, SELENOW, FKBP11, G6PC3, UROS, ARHGEF10, KCNMB4, CCT7, FST, RCBTB2, NABP2, ITGB4, DHRS7B, PTPRD, RHOB, SORBS3, PDLIM7, HLA-DRA, TGFBI, DKK1, IL1B, ACAA2,
TSPAN12, COQ2, TPM4, CDH6, ASMTL, AQP3, ME2, GNLY, ZNF91, DNAJA3, LSP1, TP53, C1QBP, ATIC, RBM3, DACH1, JAM3, ALDH3A1, SMYD2, AXL, MS4A12, ATP5F1D, OSGEPL1, PDSS1, EIF5A,
KLHL23, ISG15, MIF, FAM216A, CD8A, ABCB1, DHRS12, FGL2, PCDH8, NLE1, GZMH, CD1E, SERPINA1, NXN, NUP37, PLIN3, CCND2, FLNA, UGT2A3

Down-regulated or lower (247):
ABCG1, ACAP2, ACBD3, AGR2, AGTR1, AHCYL1, AHR, ALDH6A1, ANK2, ANKRD12, ANKRD49, ANO1, AP1G1, APOD, APOE, AREL1, ARHGEF2, ARL4A, ARMCX2, ARMCX3, ARNT2, ASNS, ASS1, ATP1A1, ATP6AP2,
ATP6V1B2, ATP6V1H, BCL3, BDH1, BHLHE40, BIRC3, BNIP3L, BRD4, C2CD2L, CASP3, CBLB, CCL20, CCNI, CCNL1, CD55, CDK2AP2, CDKN2AIP, CDV3, CEBPB, CFI, CHAC1, CLCN3, CLEC2B, COL14A1, COL1A1,
COL6A1, COL6A3, CP, CPM, CPT1A, CRKL, CXCL1, CXCL13, CXCL2, CXCL8, CYP1B1, CYTH1, CYTIP, DCN, DDIT3, DDIT4, DEFB1, DEPTOR, DNAJB1, DNAJB9, DSP, DUSP4, EGR3, EIF2AK3, EIF4A2,
ELOVL5, ENC1, ENPP4, ETS2, EVI2A, F13A1, F5, FCHO1, FDFT1, FGB, FGG, FOSB, FOXO4, GABARAPL1, GBP2, GCH1, GDF15, GEM, GFPT2, GGA2, GGNBP2, GLDC, GLRX, GOLGA8H, GPNMB,
GRAMD2B, GSDMB, HADHB, HBP1, HERPUD1, HIPK1, HLX, HMGCR, HMGCS1, HOXB2, HOXB6, HP, HPGD, HSPH1, IDI1, IFI16, IGFBP1, IGFBP5, IKBKB, IL1R1, IL1RAP, INSIG1, INSR, IST1, JAG1,
JAK1, JARID2, JUND, KAT6A, KDM2A, KDM7A, KLHL24, LAMTOR3, LBH, LEPROTL1, LGALS8, LRRC8B, LRRFIP1, MAN1C1, MAP3K4, MAP3K5, MCL1, MED23, MID1IP1, MLPH, MMP9, MSH6, MSMO1, MYO6, NAV2,
NBPF10, NFIL3, NPC1, NRBF2, NTRK2, NUPR1, PAPSS2, PDGFRA, PEG10, PER1, PFKFB3, PHKA1, PLA1A, PPFIA1, PTHLH, PTK2B, PTPN1, RAB6A, RAD9A, RAP1A, RBM15, RCAN1, RESF1, RGS16, RGS2,
RNASE1, RNMT, RRAGC, RSBN1, RSRP1, S100A6, SACM1L, SAMSN1, SARAF, SCPEP1, SEC16A, SEC24C, SEC24D, SEC62, SEL1L, SELENOP, SELL, SERP1, SFRP4, SH3BP5, SLC19A2, SLC1A1, SLC2A3, SLC30A1, SLC38A2,
SLC7A5, SNX13, SPP1, SPTLC2, SQLE, SQSTM1, SRGN, STX1A, STX3, SUSD6, SYBU, TAF1D, TBPL1, TBX3, TCN1, TENT5A, TERF2IP, TFF3, TFRC, THBS2, TIMP4, TMEM97, TNC, TNFAIP8, TP53BP2,
TPD52L1, TPP1, TPST2, TRIB1, TSC22D3, TSPYL5, TXNIP, TXNRD1, UAP1, UCP2, UNC13B, VDR, VEGFA, XBP1, YPEL5, ZC3H11A, ZDHHC11, ZFP36, ZNF318, ZNF451, ZNF768, ZSWIM8
